Organism: Homo sapiens
Source: Harmonizome dataset LINCS L1000 CMAP Signatures of Differentially Expressed Genes for Small Molecules
Set type: small molecule perturbation
Association: gene-small molecule associations by differential expression of gene following small molecule perturbation
Measurement: gene expression by L1000 assay

Increased expression (127):
1060P11.3 ABHD4 AKR1B10 AKR1C1 AKR1C2 AKR1C3 ANXA1 ARHGEF2 ARID4B ASNS ATF3 ATF4 AXL CARS1 CBR3 CBS CHORDC1 CLU CNOT4 COL11A1 COMP CXCL8 DDIT3 DDIT4 DHRS2
DNAJB1 DNAJB2 DNAJB4 DNAJB9 DUSP1 DUSP5 EREG FKBP14 FN1 FOSL1 FTH1 FXR1 GADD45A GADD45B GARS1 GCLM GLIPR1 GOSR1 GULP1 H1-2 H2AC6 H2BC12 H2BC12L HGD HMGCS1
HMOX1 HSP90AB1 HSPA13 HSPA1A HSPA4L HSPA6 HSPD1 HSPH1 IER5 IFI27 IFRD1 IL1R2 ITCH JMJD6 JUN KCTD5 KLF4 KLHDC10 KRT18 KRT19 LARP6 LOX MAFF MAFG MARS1
MFAP5 MLLT11 MT1M MUC5B NFIL3 NQO1 ODC1 OSER1 P4HA2 PCK2 PEG3 PHLDA1 PHLDA2 PIR PMAIP1 POPDC3 PPP1R15A PRKCB RAMP1 RHOB RIOK3 RSRC2 SAT1 SEL1L3 SERPINH1
SLC1A4 SLC2A3 SLC3A2 SLC7A11 SMOX SQSTM1 SRGN TARS1 TGFA TGFBI TIPARP TNFAIP8 TNFRSF12A TRIM38 TSC22D3 TXNL4B TXNRD1 UBE3C UBXN7 UPP1 VEGFA WARS1 XPOT ZBTB20 ZCCHC8
ZFP36 ZNF292

Decreased expression (66):
- CA12 (carbonic anhydrase 12)
- GPD1L (glycerol-3-phosphate dehydrogenase 1 like)
- FDX1 (ferredoxin 1)
- GATA3 (GATA binding protein 3)
- FEN1 (flap structure-specific endonuclease 1)
- CDC25A (cell division cycle 25A)
- AGTR1 (angiotensin II receptor type 1)
- EPB41L4B (erythrocyte membrane protein band 4.1 like 4B)
- ARHGDIB (Rho GDP dissociation inhibitor beta)
- POLE2 (DNA polymerase epsilon 2, accessory subunit)
- HPGD (15-hydroxyprostaglandin dehydrogenase)
- FOXA1 (forkhead box A1)
- SPTBN1 (spectrin beta, non-erythrocytic 1)
- PRKCD (protein kinase C delta)
- CCNA2 (cyclin A2)
- CAPN3 (calpain 3)
- ATF5 (activating transcription factor 5)
- CMC4 (C-X9-C motif containing 4)
- TACSTD2 (tumor associated calcium signal transducer 2)
- FABP5 (fatty acid binding protein 5)
- CPM (carboxypeptidase M)
- CD58 (CD58 molecule)
- CHIT1 (chitinase 1)
- H2AX (H2A.X variant histone)
- PDLIM3 (PDZ and LIM domain 3)
- SGK1 (serum/glucocorticoid regulated kinase 1)
- NAV2 (neuron navigator 2)
- APOD (apolipoprotein D)
- SORL1 (sortilin related receptor 1)
- LAMP5 (lysosome associated membrane protein 5)
- LRRN3 (leucine rich repeat neuronal 3)
- MREG (melanoregulin)
- TFAP2B (transcription factor AP-2 beta)
- POLR3K (RNA polymerase III subunit K)
- CMTM6 (CKLF like MARVEL transmembrane domain containing 6)
- TNFSF10 (TNF superfamily member 10)
- CCNF (cyclin F)
- RFC3 (replication factor C subunit 3)
- NFKBIA (NFKB inhibitor alpha)
- SUV39H1 (SUV39H1 histone lysine methyltransferase)
- STUB1 (STIP1 homology and U-box containing protein 1)
- DAG1 (dystroglycan 1)
- RHOBTB3 (Rho related BTB domain containing 3)
- NFIB (nuclear factor I B)
- GUCY1A1 (guanylate cyclase 1 soluble subunit alpha 1)
- TMEM164 (transmembrane protein 164)
- EMP2 (epithelial membrane protein 2)
- HOPX (HOP homeobox)
- MLPH (melanophilin)
- PCNA (proliferating cell nuclear antigen)
- PSRC1 (proline and serine rich coiled-coil 1)
- PDZRN3 (PDZ domain containing ring finger 3)
- B3GNT1
- SOX4 (SRY-box transcription factor 4)
- GSTM3 (glutathione S-transferase mu 3)
- NREP (neuronal regeneration related protein)
- PTTG1 (PTTG1 regulator of sister chromatid separation, securin)
- LRIG1 (leucine rich repeats and immunoglobulin like domains 1)
- ABCD3 (ATP binding cassette subfamily D member 3)
- HMGN3 (high mobility group nucleosomal binding domain 3)
- INPP5A (inositol polyphosphate-5-phosphatase A)
- MYCBP (MYC binding protein)
- CCNE2 (cyclin E2)
- FAR2 (fatty acyl-CoA reductase 2)
- MARCKSL1 (MARCKS like 1)
- TYRP1 (tyrosinase related protein 1)

Gene set: BRD-K07303502_Arachidonyl trifluoro-methyl ketone_MCF7_6.0_h_80.0_um
